Organism: Homo sapiens
Source: Enrichr library LINCS L1000 Chem Pert
Set type: genes differentially expressed after treatment with a drug or compound
Resource: https://clue.io/

Up-regulated or higher (24):
CAPZA2, NRAS, AIF1, STK39, DSP, IFT122, HOXD11, DUSP7, PLP2, CCNL2, LAMB4, CDK1, EDNRB, CD320, BMP7, ELK4, ARHGAP28, ASB4, ITSN1, IFNA2, TASOR2, LOC440434, ADIPOR1, HNRNPH2

Down-regulated or lower (49):
- HUNK (hormonally up-regulated Neu-associated kinase)
- TALDO1 (transaldolase 1)
- PPFIBP2 (PPFIB scaffold protein 2)
- PTPRC (protein tyrosine phosphatase receptor type C)
- HSPH1 (heat shock protein family H (Hsp110) member 1)
- MFNG (MFNG O-fucosylpeptide 3-beta-N-acetylglucosaminyltransferase)
- ASMT (acetylserotonin O-methyltransferase)
- APEH (acylaminoacyl-peptide hydrolase)
- KDM4B (lysine demethylase 4B)
- FAM149B1 (family with sequence similarity 149 member B1)
- DKFZP434A062 (uncharacterized LOC26102)
- CDC14A (cell division cycle 14A)
- HUS1 (HUS1 checkpoint clamp component)
- CNOT3 (CCR4-NOT transcription complex subunit 3)
- IFI44L (interferon induced protein 44 like)
- COL4A3 (collagen type IV alpha 3 chain)
- DGAT1 (diacylglycerol O-acyltransferase 1)
- C10orf95 (chromosome 10 open reading frame 95)
- RGS10 (regulator of G protein signaling 10)
- ANO10 (anoctamin 10)
- SLC27A3 (solute carrier family 27 member 3)
- CD7 (CD7 molecule)
- CNOT8 (CCR4-NOT transcription complex subunit 8)
- KDR (kinase insert domain receptor)
- APRT (adenine phosphoribosyltransferase)
- ARID1A (AT-rich interaction domain 1A)
- RMC1 (regulator of MON1-CCZ1)
- PTGDR (prostaglandin D2 receptor)
- IGFBP1 (insulin like growth factor binding protein 1)
- PPP1R17 (protein phosphatase 1 regulatory subunit 17)
- ST8SIA3 (ST8 alpha-N-acetyl-neuraminide alpha-2,8-sialyltransferase 3)
- BBIP1 (BBSome interacting protein 1)
- TANC2 (tetratricopeptide repeat, ankyrin repeat and coiled-coil containing 2)
- GGA2 (golgi associated, gamma adaptin ear containing, ARF binding protein 2)
- IL22RA1 (interleukin 22 receptor subunit alpha 1)
- DKK3 (dickkopf Wnt signaling pathway inhibitor 3)
- MELK (maternal embryonic leucine zipper kinase)
- TMEM230 (transmembrane protein 230)
- TM9SF1 (transmembrane 9 superfamily member 1)
- EDEM3 (ER degradation enhancing alpha-mannosidase like protein 3)
- FBXO9 (F-box protein 9)
- XK (X-linked Kx blood group antigen, Kell and VPS13A binding protein)
- MTMR7 (myotubularin related protein 7)
- DNAJC6 (DnaJ heat shock protein family (Hsp40) member C6)
- DICER1 (dicer 1, ribonuclease III)
- ITCH (itchy E3 ubiquitin protein ligase)
- ARHGEF18 (Rho/Rac guanine nucleotide exchange factor 18)
- DDR2 (discoidin domain receptor tyrosine kinase 2)
- RNPS1 (RNA binding protein with serine rich domain 1)

Gene list: CPC005 PC3 6H-mk 212-10.0
